Gene list: Up-regulated Genes In Striatum Of HdhQ111 Mice GSE64478
Species: Mus musculus
Database: Enrichr library HDSigDB Mouse 2021
Study: GSE64478
Set type: gene signatures collected for Huntington's disease research
Resource: https://www.hdinhd.org/

Genes (41):
- Cbx4 (chromobox 4)
- Fahd2a (fumarylacetoacetate hydrolase domain containing 2A)
- Acy3 (aminoacylase 3)
- Pcdhb2 (protocadherin beta 2)
- Ltk (leukocyte tyrosine kinase)
- Slc45a3 (solute carrier family 45, member 3)
- Flnc (filamin C, gamma)
- Onecut1 (one cut domain, family member 1)
- Atp10b (ATPase, class V, type 10B)
- Tpx2 (TPX2, microtubule-associated)
- Abhd1 (abhydrolase domain containing 1)
- Col17a1 (collagen, type XVII, alpha 1)
- Rdh12 (retinol dehydrogenase 12)
- Asl (argininosuccinate lyase)
- Klhl1 (kelch-like 1)
- Lmx1b (LIM homeobox transcription factor 1 beta)
- Nnt (nicotinamide nucleotide transhydrogenase)
- Fat1 (FAT atypical cadherin 1)
- Vill (villin-like)
- Nfya (nuclear transcription factor-Y alpha)
- Wdfy1 (WD repeat and FYVE domain containing 1)
- Nxph4 (neurexophilin 4)
- Tmc3 (transmembrane channel-like gene family 3)
- Cchcr1 (coiled-coil alpha-helical rod protein 1)
- Nagk (N-acetylglucosamine kinase)
- Polr2a (polymerase (RNA) II (DNA directed) polypeptide A)
- Enpp6 (ectonucleotide pyrophosphatase/phosphodiesterase 6)
- Pld6 (phospholipase D family member 6)
- Col2a1 (collagen, type II, alpha 1)
- Tmem267 (transmembrane protein 267)
- N4bp2 (NEDD4 binding protein 2)
- Pcdh11x (protocadherin 11 X-linked)
- Chdh (choline dehydrogenase)
- Tmprss5 (transmembrane protease, serine 5 (spinesin))
- Pcdhga2 (protocadherin gamma subfamily A, 2)
- Syde2 (synapse defective 1, Rho GTPase, homolog 2 (C. elegans))
- Cep164 (centrosomal protein 164)
- Sfmbt2 (Scm-like with four mbt domains 2)
- Tnnt2 (troponin T2, cardiac)
- Tet2 (tet methylcytosine dioxygenase 2)
- Wt1 (WT1 transcription factor)
